# CPC006 PL21 6H-vorinostat-10.0

Organism: Homo sapiens
Source: Enrichr library LINCS L1000 Chem Pert
Set type: genes differentially expressed after treatment with a drug or compound
Resource: https://clue.io/

Up-regulated or higher (118):
- CLU (clusterin)
- CDKN2A (cyclin dependent kinase inhibitor 2A)
- DMWD (DM1 locus, WD repeat containing)
- HLA-DRA (major histocompatibility complex, class II, DR alpha)
- ENSA (endosulfine alpha)
- MTMR7 (myotubularin related protein 7)
- DNAH3 (dynein axonemal heavy chain 3)
- ARL4C (ARF like GTPase 4C)
- ARHGEF18 (Rho/Rac guanine nucleotide exchange factor 18)
- MISP (mitotic spindle positioning)
- PMM2 (phosphomannomutase 2)
- CXCL10 (C-X-C motif chemokine ligand 10)
- ARHGAP28 (Rho GTPase activating protein 28)
- C10orf95 (chromosome 10 open reading frame 95)
- CTAGE11P (CTAGE family member 11, pseudogene)
- ALDOB (aldolase, fructose-bisphosphate B)
- CEP85 (centrosomal protein 85)
- CD93 (CD93 molecule)
- STUM (stum, mechanosensory transduction mediator homolog)
- PRPF4 (pre-mRNA splicing tri-snRNP complex factor PRPF4)
- MEIS3P1 (Meis homeobox 3 pseudogene 1)
- RETREG2 (reticulophagy regulator family member 2)
- APBA1 (amyloid beta precursor protein binding family A member 1)
- DCUN1D4 (defective in cullin neddylation 1 domain containing 4)
- MIA2 (MIA SH3 domain ER export factor 2)
- CXCL11 (C-X-C motif chemokine ligand 11)
- ALDH7A1 (aldehyde dehydrogenase 7 family member A1)
- CA5BP1 (carbonic anhydrase 5B pseudogene 1)
- GNAT1 (G protein subunit alpha transducin 1)
- CCND2 (cyclin D2)
- CAT (catalase)
- C1QA (complement C1q A chain)
- COPS8 (COP9 signalosome subunit 8)
- GAB2 (GRB2 associated binding protein 2)
- CUL4B (cullin 4B)
- CCNB1 (cyclin B1)
- LOC220594
- DICER1 (dicer 1, ribonuclease III)
- IGHM (immunoglobulin heavy constant mu)
- CA12 (carbonic anhydrase 12)
- CCNA1 (cyclin A1)
- CLEC4A (C-type lectin domain family 4 member A)
- SDHAF3 (succinate dehydrogenase complex assembly factor 3)
- ANKRA2 (ankyrin repeat family A member 2)
- SKIC8 (SKI8 subunit of superkiller complex)
- ADGRD2 (adhesion G protein-coupled receptor D2)
- WWC2 (WW and C2 domain containing 2)
- CXCL5 (C-X-C motif chemokine ligand 5)
- BHMT2 (betaine--homocysteine S-methyltransferase 2)
- ASAP3 (ArfGAP with SH3 domain, ankyrin repeat and PH domain 3)
- FBXO24 (F-box protein 24)
- DLEC1 (DLEC1 cilia and flagella associated protein)
- ASPH (aspartate beta-hydroxylase)
- FAM182B (family with sequence similarity 182 member B)
- COPS7B (COP9 signalosome subunit 7B)
- NCR3 (natural cytotoxicity triggering receptor 3)
- ARIH1 (ariadne RBR E3 ubiquitin protein ligase 1)
- ABR (ABR activator of RhoGEF and GTPase)
- NBR1 (NBR1 autophagy cargo receptor)
- RTN3 (reticulon 3)
- MAP2K2 (mitogen-activated protein kinase kinase 2)
- AP3S2 (adaptor related protein complex 3 subunit sigma 2)
- FAM131B (family with sequence similarity 131 member B)
- DR1 (down-regulator of transcription 1)
- CREG1 (cellular repressor of E1A stimulated genes 1)
- MARS1 (methionyl-tRNA synthetase 1)
- TEDC2 (tubulin epsilon and delta complex 2)
- NUDCD3 (NudC domain containing 3)
- AURKA (aurora kinase A)
- ENPP1 (ectonucleotide pyrophosphatase/phosphodiesterase 1)
- GLO1 (glyoxalase I)
- DPT (dermatopontin)
- TMEM230 (transmembrane protein 230)
- GTF2H3 (general transcription factor IIH subunit 3)
- EPOR (erythropoietin receptor)
- RASA1 (RAS p21 protein activator 1)
- PACSIN3 (protein kinase C and casein kinase substrate in neurons 3)
- C1orf35 (chromosome 1 open reading frame 35)
- CACNA1D (calcium voltage-gated channel subunit alpha1 D)
- CDC14B (cell division cycle 14B)
- OLFML2B (olfactomedin like 2B)
- HESX1 (HESX homeobox 1)
- CALM1 (calmodulin 1)
- HMOX2 (heme oxygenase 2)
- CTSB (cathepsin B)
- HSPH1 (heat shock protein family H (Hsp110) member 1)
- SPR (sepiapterin reductase)
- BABAM2 (BRISC and BRCA1 A complex member 2)
- NFIB (nuclear factor I B)
- AMDHD2 (amidohydrolase domain containing 2)
- RPS6KA1 (ribosomal protein S6 kinase A1)
- NSG2 (neuronal vesicle trafficking associated 2)
- MELK (maternal embryonic leucine zipper kinase)
- EMG1 (EMG1 N1-specific pseudouridine methyltransferase)
- CCKBR (cholecystokinin B receptor)
- AKR1A1 (aldo-keto reductase family 1 member A1)
- BIRC2 (baculoviral IAP repeat containing 2)
- CPN2 (carboxypeptidase N subunit 2)
- ACTL7A (actin like 7A)
- LSM14A (LSM14A mRNA processing body assembly factor)
- ARHGAP11A (Rho GTPase activating protein 11A)
- APMAP (adipocyte plasma membrane associated protein)
- DMAC2 (distal membrane arm assembly component 2)
- AAK1 (AP2 associated kinase 1)
- NAXD (NAD(P)HX dehydratase)
- C1QB (complement C1q B chain)
- GP2 (glycoprotein 2)
- BLOC1S1 (biogenesis of lysosomal organelles complex 1 subunit 1)
- KCNK10 (potassium two pore domain channel subfamily K member 10)
- BACE2 (beta-secretase 2)
- CAPN6 (calpain 6)
- MAP7D1 (MAP7 domain containing 1)
- BMAL1 (basic helix-loop-helix ARNT like 1)
- DRD1 (dopamine receptor D1)
- CHRNG (cholinergic receptor nicotinic gamma subunit)
- CYP51A1 (cytochrome P450 family 51 subfamily A member 1)
- AHCYL2 (adenosylhomocysteinase like 2)
- CEP68 (centrosomal protein 68)

Down-regulated or lower (80):
- ACVR1 (activin A receptor type 1)
- ADK (adenosine kinase)
- AOAH (acyloxyacyl hydrolase)
- APBB2 (amyloid beta precursor protein binding family B member 2)
- ARID5A (AT-rich interaction domain 5A)
- ARL6IP4 (ARF like GTPase 6 interacting protein 4)
- ASB9 (ankyrin repeat and SOCS box containing 9)
- ATG3 (autophagy related 3)
- ATXN7L1 (ataxin 7 like 1)
- BCAN (brevican)
- C2 (complement C2)
- CASP3 (caspase 3)
- CASP6 (caspase 6)
- CDC25B (cell division cycle 25B)
- CDV3 (CDV3 homolog)
- CHGA (chromogranin A)
- CLTB (clathrin light chain B)
- COA1 (cytochrome c oxidase assembly factor 1)
- COL11A1 (collagen type XI alpha 1 chain)
- CPA4 (carboxypeptidase A4)
- CROCC (ciliary rootlet coiled-coil, rootletin)
- CSNK2A1 (casein kinase 2 alpha 1)
- CSPG5 (chondroitin sulfate proteoglycan 5)
- CYLD (CYLD lysine 63 deubiquitinase)
- DAXX (death domain associated protein)
- DDX3X (DEAD-box helicase 3 X-linked)
- DMAC2L (distal membrane arm assembly component 2 like)
- DMP1 (dentin matrix acidic phosphoprotein 1)
- DNAJC12 (DnaJ heat shock protein family (Hsp40) member C12)
- DPF2 (double PHD fingers 2)
- DUX1 (double homeobox 1)
- EFCAB14 (EF-hand calcium binding domain 14)
- FAM13A (family with sequence similarity 13 member A)
- FGA (fibrinogen alpha chain)
- FHL2 (four and a half LIM domains 2)
- GATA3 (GATA binding protein 3)
- GDI2 (GDP dissociation inhibitor 2)
- GLOD4 (glyoxalase domain containing 4)
- GM2A (ganglioside GM2 activator)
- H3C8 (H3 clustered histone 8)
- HCG4B (HLA complex group 4B)
- HILPDA (hypoxia inducible lipid droplet associated)
- HSD17B11 (hydroxysteroid 17-beta dehydrogenase 11)
- HTR3A (5-hydroxytryptamine receptor 3A)
- ILRUN (inflammation and lipid regulator with UBA-like and NBR1-like domains)
- INTS1 (integrator complex subunit 1)
- ITGA5 (integrin subunit alpha 5)
- ITGA6 (integrin subunit alpha 6)
- LAMB4 (laminin subunit beta 4)
- LOC100499177
- MACF1 (microtubule actin crosslinking factor 1)
- MBD2 (methyl-CpG binding domain protein 2)
- MBNL1 (muscleblind like splicing regulator 1)
- MLNR (motilin receptor)
- MMP2 (matrix metallopeptidase 2)
- MSH6 (mutS homolog 6)
- MTMR2 (myotubularin related protein 2)
- MTMR8 (myotubularin related protein 8)
- MYO1F (myosin IF)
- OPRM1 (opioid receptor mu 1)
- OR2W1 (olfactory receptor family 2 subfamily W member 1)
- OTOF (otoferlin)
- PIK3C3 (phosphatidylinositol 3-kinase catalytic subunit type 3)
- PKLR (pyruvate kinase L/R)
- PRDX6 (peroxiredoxin 6)
- QTGAL (queuosine-tRNA galactosyltransferase)
- RBM48 (RNA binding motif protein 48)
- RBM6 (RNA binding motif protein 6)
- RBMS1 (RNA binding motif single stranded interacting protein 1)
- RREB1 (ras responsive element binding protein 1)
- SCRN1 (secernin 1)
- SLC25A46 (solute carrier family 25 member 46)
- SMARCC1 (SWI/SNF related BAF chromatin remodeling complex subunit C1)
- SMNDC1 (survival motor neuron domain containing 1)
- STAT5B (signal transducer and activator of transcription 5B)
- TMT1A (thiol methyltransferase 1A)
- TNNT3 (troponin T3, fast skeletal type)
- TP53BP2 (tumor protein p53 binding protein 2)
- VPS72 (vacuolar protein sorting 72 homolog)
- XBP1 (X-box binding protein 1)
